# nisoxetine-5091

Organism: Homo sapiens
Source: Harmonizome dataset CMAP Signatures of Differentially Expressed Genes for Small Molecules
Set type: small molecule perturbation
Association: gene-small molecule associations by differential expression of gene following small molecule perturbation
Measurement: gene expression by microarray

Increased expression (99):
TMEM231 ETV6 ZNF277 NFATC1 ZFP36L1 ACE2 PLEKHM2 ATP2C2 LRRFIP1 HERPUD1 FAXDC2 FGF5 ELOVL5 PDE4C CNOT4 GPM6B SAP30 FSTL3 STAB2 CHI3L1 ADRB2 INAVA TMC6 GLE1 PAWR
ABCG1 GPRC5B RAB11FIP3 GPR176 OSBPL10 MAP4 CA5B KLHL25 RUNX1 PDLIM2 MMP3 SLC15A1 KCNS1 MIIP TADA3 ZNF154 DDN TNXB KIDINS220 DRC11 CBS TLR2 CRYBG2 CAMKMT URB1
OAZ3 SLC24A1 SERPINE1 FOXN2 ABHD18 PDLIM5 MAPK8IP3 NRXN3 MGAT2 PDGFB MDM2 MMP24 PVR SP110 PRELP PLXND1 HIC2 STC2 RPS6KA2 SBNO2 GJA4 NFX1 TUBA4B COL8A1 BTN2A3P
MAFF TTLL5 ARHGAP10 TRAC SCN2A UBR2 VAV2 SNRK TMEM63A ZMYND8 AMIGO2 CCN1 PPIL2 ACTN1 MAP3K13 GRIP2 RAPGEFL1 PTPRF DENND3 NDUFA5 SPTB MILR1 RNF39 UGCG

Decreased expression (99):
ABCA3 ABCB8 ACADS ADGRB2 ALKBH4 ALPK1 ANXA2P3 ARHGAP24 BSPRY BTBD8 BTC C1orf21 C1orf35 CAMTA2 CBL CDK5RAP2 CEP112 CLDN8 CNNM4 DCAF17 DRC4 DRC9 ELP3 ETNK2 FAAP24
FAM222B FBXW12 FKBP1B FOXA1 FRS2 GALT GSR H1-4 H2AC17 H2BC11 H3C7 HERC3 HNRNPA3P1 IFI44L IFNA2 IFT54 IRF2BP1 KCNN4 KMT5A LIME1 LIMS2 LMCD1 LOC390998 LRRC61 LRRK1
MAGEA6 MAPK3 MAST3 MATN3 MOSPD3 MTA2 NDP NDRG4 NXPH4 OR1G1 PALMD PID1 PIGQ PLD3 PLEKHJ1 PRKAA2 PRKG2 QSER1 RBMS3 RNF126P1 RNF31 RSPH14 SAYSD1 SCML2 SCN1B
SIRAL2 SLC17A2 SLC35C1 SLC35F6 SLC3A1 SLC9A2 SLN SNHG3 STAG3L4 TBXAS1 TNRC6B TNS2 TRMT2A TTLL7 USB1 VGF XYLT2 ZBTB6 ZFP30 ZNF358 ZNF428 ZNF446 ZNF711 ZNF76
